Gene set: Imatinib CML15-CML17 5uM GSE60065
Species: Homo sapiens
Database: Enrichr library RNA-Seq Disease Gene and Drug Signatures from GEO
Study: GSE60065
Set type: genes differentially expressed between conditions of a GEO RNA-seq study
Resource: http://www.ncbi.nlm.nih.gov/geo/

Up-regulated or higher (497):
MRC1, CALM1, RPS27, PFDN5, PGD, CAP1, AKAP13, NCF1, NOTCH2, MMP14, ITGAM, SLC6A6, PPT1, YWHAZ, MYO1G, SORL1, AP1B1, RCSD1, PRKAR1A, FADS1, SERF2, ADCY7, DIAPH1, IFI6, ITM2B,
TIMP3, ITGB2, ADAM10, BPI, GRB2, DMXL2, RAB1A, GNAS, PKM, MAP4K4, C3AR1, LTA4H, TTYH3, SLC5A3, LSP1, FMNL3, RPS6KA1, SEMA6B, MT-CO1, PTPRC, CDC50A, FGR, DAZAP2, LNPEP, CTSZ,
MIS18BP1, ADCY6, SCD, FCN1, HLA-DRA, PLA2G7, FGL2, CAPZB, MPP1, KLF13, ADA2, CTSS, NOTCH1, IL7R, HEXIM1, NCF4, DBI, OS9, ACP5, PADI2, KCNAB2, ATP6V0D1, SAT1, PFN1, NPC2,
OAZ1, TGFBR2, ACTR3, CHI3L1, ARSB, ANXA2, CAPZA1, VSIR, WDR1, ACTB, C6orf62, EDEM1, SEC62, KSR1, ARHGAP18, RNH1, PJA2, S100A6, MGAT1, CFD, PLCB2, CLK1, SEMA7A, WIPF1, CPA3,
NCF2, NEU1, NFAM1, HMGCR, MOB1A, OLFM4, STXBP5, ITGB1, RAP1B, SQSTM1, NRP1, MINK1, ARL8B, FDFT1, ARPC3, NCOA3, B2M, ATP6AP1, SRGN, YWHAH, SREBF2, ARAP1, EEF1A1, KIAA0930, VASH1,
SLCO2B1, DNM2, BTK, SWAP70, CTSC, S100A4, LAMP2, CAPG, CYFIP1, LRP1, ACTG1, FGD2, GSTO1, RAC2, IL6ST, CD82, CYP1B1, SLC16A3, RPS3A, CMTM6, PLEC, CEBPB, SDCBP, INSIG1, PICALM,
RASSF4, MTPN, CD53, BTG2, ARL6IP5, SERINC1, MYH9, CD63, ARPC5, ACSM3, H1-0, LPCAT2, TIMP2, VASP, RPL27A, SOS1, BMF, ACSL4, CD81, THBS1, TYK2, ACTN1, LAIR1, PTGS1, LGALS1,
CYBB, GNS, VCL, GPNMB, GPR34, IFI30, GPX1, LIMS1, SQLE, ARHGDIB, CD74, EPB41L3, DDX17, FADS2, CPOX, UBE2V1, CBL, RAPGEF1, SORT1, LYST, DEFA3, VSIG4, PRTN3, TMEM123, QSOX1,
CST3, RHOA, BHLHE40, LCP2, CLCN7, RPS24, CAT, STAT1, SEL1L, RSRP1, CTSA, CTSH, TYMP, CTSD, DOCK8, MYL6, CLTC, ACTN4, PARVG, BACH1, CTSL, IGF2R, HIPK1, ARHGEF6, MNDA,
LIPA, TMBIM1, SLC40A1, IQGAP1, TUBA1A, BIN2, ELF1, STAB1, TKT, VCAN, GGA2, CLU, TYROBP, MYL12A, LASP1, GLUL, PECAM1, MFSD1, PPP1R18, S100A8, F11R, SAMSN1, APLP2, SLC37A2, GAA,
ADAMTSL4, PDK4, STAT2, CD46, ABR, NDRG2, MATN2, DOCK10, RPL39, ACADVL, ARPC1B, CSF3R, FCGRT, GPR160, OTULINL, C3, IL17RA, RPS6, HK3, LGALS8, ASAH1, ARHGAP30, RP11-872D17, CD52, CDC42SE1,
ARPC2, CELF2, ZEB2, BMP2K, KCNE3, TFRC, RNASE2, FTL, PTPRJ, SF3B1, GATA2, PLAC8, PLEK, ITGA2B, CREG1, ARFGEF2, B4GALT5, TPT1, PLXDC2, DOCK2, ALAS1, AZU1, GPCPD1, CLC, ITGAL,
VIM, TMBIM6, C1QC, FAM107B, GABARAP, CTNND1, GLB1, TMEM170B, CTNNB1, PRG3, RPS4X, TRIP12, FLOT1, NCOA4, DCAF7, EIF3L, LCP1, DEFA1, APP, HCLS1, PIK3R5, HLA-B, SLA, GLO1, SIRPA,
H3-3A, TPP1, ESYT1, ABHD2, NCOR1, SERPINB1, SH3BGRL3, SH3KBP1, HEXB, TCIRG1, CSF2RB, PSAP, HIPK2, PLEKHO2, CORO1B, CCNI, RAB7A, ZYX, NCKAP1L, TLN1, SKI, CORO1A, NCOR2, RPL13A, CSF1R,
ANXA1, LAPTM5, HP, GSN, SYK, ACTR2, RAB37, PLD3, ALDH2, ALOX5, AHNAK, MYO15B, MYO9B, FCGR2A, YWHAB, ATP6V1A, FLNA, SH3BGRL, ARPC4, CLIC1, WNK1, ANPEP, SPP1, CFLAR, ANXA5,
TM9SF2, PABPC1, DEFA4, CD84, GABRE, PREX1, S100A11, SEC16A, PTAFR, SLC38A2, SLC7A11, M6PR, SCPEP1, ADD3, IL10RA, ALOX15, CD24, F2R, SELPLG, TSPAN14, GRINA, HLA-A, TGOLN2, PIK3CB, CFL1,
MTRNR2L12, HBD, CCND3, TPM4, SLC11A1, HCK, ANXA6, MRC2, GAS7, ATP6V1B2, ATP6AP2, PMP22, P4HB, ITGB3, SLC44A1, ZMYND8, ALOX5AP, LYN, CMIP, PRKCA, TMSB4X, RASSF2, SUN2, TSC22D1, NAIP,
DBNL, COTL1, STXBP2, EIF3E, ENG, CSTB, CORO1C, IRF8, HDC, RNF213, GSR, G6PD, FNDC3B, DNAJC5, TGFBI, MYO1F, HK1, PNPLA6, RTN4, EPX, VAT1, ATG16L2, HEXA, ERP29, IL6R,
LACC1, STAT6, IDH1, CTSB, MSN, CES1, SASH3, CD68, HLA-C, EIF4EBP2, SLC7A7, PTPN6, HLA-E, NEK6, S100A9, FERMT3, SLC2A3, PRG2, ELANE, LIMD2, ATP6V0A1, F2RL2, FTH1, GRAMD4, SKIL,
MS4A6A, RETN, RAB27B, TLR4, KCTD12, LRPAP1, OLR1, RPS11, SIGLEC1, FURIN, MICAL1, SAMHD1, PLEKHB2, INPP5D, SPN, APOBR, HSD17B4, GRN, GNAI2, CDC42, DHCR24, RTN3

Down-regulated or lower (498):
ADAM15 ADSL AHCY AK2 AKT1 ALDH18A1 ALDOA ALYREF ANAPC1 ANAPC5 ANP32A ANP32B APEX1 ARHGAP11A ARHGDIA ATAD3A ATAD3B ATF4 ATP5F1A ATP5F1B ATP5MC1 AURKAIP1 BAHCC1 BCAT1 BIRC5
BLTP2 BOP1 BSG BTF3 BZW1 C19orf48P C1QBP CAD CALR CANX CAPN15 CARM1 CBS CCDC86 CCNA2 CCNB1 CCT2 CCT3 CCT4 CCT5 CCT6A CCT7 CD34 CDC20 CDC25A
CDC37 CDCA7 CDK4 CDK6 CHAF1A CHTF18 CLEC11A CLUH COCH CPSF1 CPSF6 CPXM1 CTPS1 CYCS DAZAP1 DCTPP1 DDX11 DDX18 DDX21 DDX24 DDX39A DDX39B DDX41 DDX56 DHX30
DHX33 DHX9 DKC1 DLK1 DNAJC11 DNMT1 DNMT3B DOT1L DUS1L DUSP6 DUT EBNA1BP2 EEF1D EEF2 EFTUD2 EGFL7 EGR1 EIF1AX EIF2S2 EIF3B EIF3C EIF3I EIF4A1 EIF4B EIF4EBP1
EIF4G1 EIF4H EIF5A EIF5B ELAC2 EMILIN1 ENO1 EPRS1 EWSR1 FABP5 FARSA FARSB FASN FAU FBL FBRSL1 FBXO41 FKBP4 FOS FOXM1 FUS G3BP1 GANAB GAPDH GARS1
GATAD2A GNL3 GOLGA8A GOLM1 GOT2 GRWD1 GSPT1 H2AX H2AZ1 H3-3B HDGF HEATR1 HMGA1 HMGA2 HMGB1 HMGB2 HMGN1 HMGN2 HNRNPA0 HNRNPA1 HNRNPA2B1 HNRNPA3 HNRNPAB HNRNPC HNRNPD
HNRNPDL HNRNPF HNRNPH1 HNRNPL HNRNPM HNRNPR HNRNPU HSP90AA1 HSP90AB1 HSP90B1 HSPA5 HSPA8 HSPA9 HSPD1 HSPE1 HYOU1 IARS1 IER2 IFRD2 IGFBP2 ILF2 ILF3 IMP4 IMPDH2 INTS1
IPO4 IPO5 ISYNA1 ITGA4 JPT2 JUNB KARS1 KATNB1 KDM1A KHSRP KIF22 KMT2D KPNA2 KPNB1 LARP1 LARS1 LDHA LDHB LENG8 LIG1 LMNB1 LMNB2 LMO4 LONP1 LRPPRC
LRRC59 LY6E MAPK12 MAPKAPK3 MARS1 MAT2A MATK MATR3 MAZ MBD3 MCM2 MCM3 MCM4 MCM5 MCM6 MCM7 MDH2 MDN1 MEST MICALL2 MIF MKI67 MPO MRPL12 MRPL3
MRPL37 MRPL4 MRPS2 MRPS25 MRPS34 MRTO4 MT-ATP6 MT-CO2 MT-CYB MT-ND1 MT-ND2 MT-ND3 MT-ND4 MT-ND4L MT-ND5 MT-ND6 MTA1 MTATP6P1 MTCO3P22 MTHFD1 MTND2P28 MTND4P12 MTSS2 MYBBP1A MYBL2
MYC MYO18A NASP NAT10 NCLN NDC1 NDUFV1 NHP2 NLN NME1 NME1-NME2 NME2 NME4 NOC2L NOL6 NOLC1 NOP14 NOP16 NOP2 NOP56 NOP58 NPM1 NPM3 NPR3 NRROS
NSD2 NSUN2 NUCLEOLIN NUDC ODC1 ODF2 PA2G4 PABPC4 PAICS PARP1 PDCD11 PDIA3 PDIA4 PDIA6 PEBP1 PES1 PFAS PFKP PGAM1 PGAM5 PGK1 PHB1 PHB2 PHGDH PIEZO1
PIM1 PKD1P1 PKMYT1 PLK1 PLPPR3 PNN POLD1 POLD2 POLDIP2 POLE POLE3 POLR1A POLR2E POLRMT POM121 PPA1 PPIA PPIB PPIF PPM1G PPP1R14B PPP5C PPRC1 PRELID1 PRKDC
PRMT1 PRMT5 PRPF19 PRPF8 PSAT1 PSME3 PTBP1 PTGES3 PTMA PUF60 PUS1 PXDN RABGGTB RABL6 RACK1 RAN RANBP1 RANGAP1 RASGRP2 RBM25 RBM3 RBMX RCC1 RCC2 RFLNB
RHOT2 RNF126 RNPS1 RPL10A RPL13 RPL14 RPL18 RPL18A RPL23A RPL29 RPL3 RPL35 RPL36 RPL6 RPL7A RPL7L1 RPL8 RPLP0 RPLP1 RPLP2 RPS12 RPS15 RPS16 RPS17 RPS2
RPS26 RPS3 RPS5 RPSA RRM2 RRP12 RRP1B RRP7A RSL1D1 RUNX1 RUVBL1 RUVBL2 SACS SAE1 SAPCD2 SCRIB SDF2L1 SERBP1 SET SF1 SF3A3 SF3B3 SFPQ SGTA SHMT2
SIVA1 SLC16A1 SLC17A9 SLC1A5 SLC25A3 SLC25A6 SLC38A1 SLC38A5 SLC5A6 SLC75A1 SLC7A1 SLC7A5 SMARCA4 SMARCC1 SNRNP70 SNRPB SNRPD3 SNU13 SRM SRPK1 SRRM2 SRRT SRSF1 SRSF10 SRSF2
SRSF3 SRSF7 SSB SSBP4 SSRP1 STIP1 STOML2 SUPT16H SYNCRIP SYNGAP1 TACC3 TAF15 TAF1D TAGLN2 TARBP1 TCERG1 TCF3 TCOF1 TCP1 TELO2 THOP1 TIE1 TIMCC TIMM13 TIMM50
TMPO TNPO2 TNRC18 TOMM20 TOMM40 TONSL TOP2A TPI1 TPX2 TRA2B TRAP1 TRIM28 TRIM65 TSPOAP1 TSR1 TTLL12 TUBA1B TUBA1C TUBB TUBB4B TUFM TXNDC5 TYMS U2AF2 U2SURP
UBE2G2 UCHL1 UHRF1 USP36 VARS1 VDAC1 WDR18 WDR43 WDR5 XBP1 XPO1 XPO5 XPO6 XPOT XRCC5 XRCC6 YARS1 YBX1 YBX3 YWHAE YWHAQ ZFP36L2 ZNF598
